Organism: Homo sapiens
Source: Harmonizome dataset Tahoe Therapeutics Tahoe 100M Perturbation Atlas
Set type: drug perturbation
Association: gene-drug perturbation associations by differential expression of gene following drug perturbation
Measurement: gene expression by RNA-seq

Increased expression (100):
GAPDH, FTH1, SLC12A2, MUC6, SCD, INSIG1, GPHN, PABPC1, FTL, RPL12, HSD17B12, S100P, RNF43, ABHD2, H1-0, AREG, PCK1, PHLDA1, RPL7, RNF145, CLDN4, TRIM2, FDPS, GPRC5A, RPL11,
FDFT1, EEF2, PCDHB16, RPL3, CYP51A1, EIF1, CD46, TGFBR2, CEMIP2, CD44, PTPRR, RPL17-C18orf32, RPL32, MKNK2, HMGCS1, PPIA, TXNIP, RPL21, PRELID2, VEGFA, MUC13, RBCK1, FOS, PTEN, MSMO1,
RPS19, RPS3, DDIT4, NR4A2, ZFP36, RPS23, RPL19, ITPR2, RACK1, DSCAM, RPL18, VMP1, LOC102724023, PLS1, CDH17, RPL36, SOX9, ACSS2, RPL8, GSTP1, CLIC1, LGALS4, NDRG1, RPS8, S100A14,
TNFRSF21, IDI1, EGR1, TNS4, PCBP2, VDR, RPL28, PTBP3, PFN1, ATF4, CEMIP, RPL13A, RPS14, TXNRD1, HNRNPH1, GPCPD1, UQCRB, AKAP9, CDK19, APLP2, RPS11, NR4A1, PIK3C2A, EIF4G2, KRT19

Decreased expression (100):
- HSP90B1 (heat shock protein 90 beta family member 1)
- ATP1B1 (ATPase Na+/K+ transporting subunit beta 1)
- HSPA5 (heat shock protein family A (Hsp70) member 5)
- NPSR1 (neuropeptide S receptor 1)
- PTMA (prothymosin alpha)
- GRIN2B (glutamate ionotropic receptor NMDA type subunit 2B)
- NALF1 (NALCN channel auxiliary factor 1)
- CD55 (CD55 molecule (Cromer blood group))
- TPT1 (tumor protein, translationally-controlled 1)
- HSP90AA1 (heat shock protein 90 alpha family class A member 1)
- ACTG1 (actin gamma 1)
- TPM4 (tropomyosin 4)
- FLNB (filamin B)
- GREB1L (GREB1 like retinoic acid receptor coactivator)
- ALCAM (activated leukocyte cell adhesion molecule)
- ANTXR2 (ANTXR cell adhesion molecule 2)
- ANXA2 (annexin A2)
- AGAP1 (ArfGAP with GTPase domain, ankyrin repeat and PH domain 1)
- AHNAK (AHNAK nucleoprotein)
- SLC35F3 (solute carrier family 35 member F3)
- ONECUT3 (one cut homeobox 3)
- RNF217 (ring finger protein 217)
- PITPNC1 (phosphatidylinositol transfer protein cytoplasmic 1)
- PSD3 (pleckstrin and Sec7 domain containing 3)
- SERPINE2 (serpin family E member 2)
- GRB10 (growth factor receptor bound protein 10)
- CCND1 (cyclin D1)
- HNRNPU (heterogeneous nuclear ribonucleoprotein U)
- PARD3 (par-3 family cell polarity regulator)
- BCAT1 (branched chain amino acid transaminase 1)
- PTPRK (protein tyrosine phosphatase receptor type K)
- HNRNPA2B1 (heterogeneous nuclear ribonucleoprotein A2/B1)
- MAML3 (mastermind like transcriptional coactivator 3)
- EGFR (epidermal growth factor receptor)
- TFF1 (trefoil factor 1)
- ZC3HAV1 (zinc finger CCCH-type containing, antiviral 1)
- HSPD1 (heat shock protein family D (Hsp60) member 1)
- GNB1 (G protein subunit beta 1)
- FHIT (fragile histidine triad diadenosine triphosphatase)
- SOX4 (SRY-box transcription factor 4)
- BZW1 (basic leucine zipper and W2 domains 1)
- LAMA4 (laminin subunit alpha 4)
- EHBP1 (EH domain binding protein 1)
- SMYD3 (SET and MYND domain containing 3)
- S100A6 (S100 calcium binding protein A6)
- IER3 (immediate early response 3)
- PPP2R2A (protein phosphatase 2 regulatory subunit Balpha)
- GMDS (GDP-mannose 4,6-dehydratase)
- NAB1 (NGFI-A binding protein 1)
- RPS6KA5 (ribosomal protein S6 kinase A5)
- FERMT1 (FERM domain containing kindlin 1)
- RIN2 (Ras and Rab interactor 2)
- MSI2 (musashi RNA binding protein 2)
- KPNB1 (karyopherin subunit beta 1)
- LPP (LIM domain containing preferred translocation partner in lipoma)
- FUT8 (fucosyltransferase 8)
- BACE2 (beta-secretase 2)
- PATJ (PATJ crumbs cell polarity complex component)
- FRMD5 (FERM domain containing 5)
- F3 (coagulation factor III, tissue factor)
- PMEPA1 (prostate transmembrane protein, androgen induced 1)
- P4HA1 (prolyl 4-hydroxylase subunit alpha 1)
- IMMP2L (inner mitochondrial membrane peptidase subunit 2)
- RIGI (RNA sensor RIG-I)
- SAMD5 (sterile alpha motif domain containing 5)
- SVIL (supervillin)
- HDAC2 (histone deacetylase 2)
- DENND1A (DENN domain containing 1A)
- GBE1 (1,4-alpha-glucan branching enzyme 1)
- APBB2 (amyloid beta precursor protein binding family B member 2)
- KDM3A (lysine demethylase 3A)
- SLCO3A1 (solute carrier organic anion transporter family member 3A1)
- NSD2 (nuclear receptor binding SET domain protein 2)
- MAP4K4 (mitogen-activated protein kinase kinase kinase kinase 4)
- FAF1 (Fas associated factor 1)
- MAML2 (mastermind like transcriptional coactivator 2)
- PPARG (peroxisome proliferator activated receptor gamma)
- CDKAL1 (CDKAL1 threonylcarbamoyladenosine tRNA methylthiotransferase)
- FBXO11 (F-box protein 11)
- MPRIP (myosin phosphatase Rho interacting protein)
- FMNL2 (formin like 2)
- MTAP (methylthioadenosine phosphorylase)
- HMGB1 (high mobility group box 1)
- RABGAP1L (RAB GTPase activating protein 1 like)
- DDX17 (DEAD-box helicase 17)
- APP (amyloid beta precursor protein)
- CTNNA1 (catenin alpha 1)
- TRAPPC9 (trafficking protein particle complex subunit 9)
- AFG2A (AAA ATPase AFG2A)
- CANX (calnexin)
- GTF2IRD1 (GTF2I repeat domain containing 1)
- LAMB3 (laminin subunit beta 3)
- TMCC1 (transmembrane and coiled-coil domain family 1)
- ITGB1 (integrin subunit beta 1)
- TMSB10 (thymosin beta 10)
- KLK10 (kallikrein related peptidase 10)
- DIAPH2 (diaphanous related formin 2)
- IGF1R (insulin like growth factor 1 receptor)
- NAP1L4 (nucleosome assembly protein 1 like 4)
- LIMCH1 (LIM and calponin homology domains 1)

Set: Entrectinib_LS 180
Entrectinib perturbation in LS 180 cell line (Tahoe Therapeutics)
